Gene list: BRD-K83354763_NF-kB Activation Inhibitor II, JSH-23_PC3_6.0_h_6.0_um
Species: Homo sapiens
Database: Harmonizome dataset LINCS L1000 CMAP Signatures of Differentially Expressed Genes for Small Molecules
Set type: small molecule perturbation
Association: gene-small molecule associations by differential expression of gene following small molecule perturbation
Measurement: gene expression by L1000 assay

Increased expression (25):
HSPA6, CD163, SH3BP5, AKR1C3, WSB1, AKR1C2, NQO1, SELENBP1, AKR1B10, NRCAM, AKR1C1, PLIN2, GNAS, SCUBE2, HSPH1, HSPA1A, FOLR1, TENT5A, HLA-DPA1, ESR1, LGALS3BP, 1060P11.3, HMOX1, PLBD1, FGFR1

Decreased expression (15):
- CDH11 (cadherin 11)
- CYP26B1 (cytochrome P450 family 26 subfamily B member 1)
- ENC1 (ectodermal-neural cortex 1)
- G0S2 (G0/G1 switch 2)
- GSDME (gasdermin E)
- IDO1 (indoleamine 2,3-dioxygenase 1)
- IL1B (interleukin 1 beta)
- KMO (kynurenine 3-monooxygenase)
- KRT14 (keratin 14)
- RBP4 (retinol binding protein 4)
- RPA3 (replication protein A3)
- S100A2 (S100 calcium binding protein A2)
- SERPINI1 (serpin family I member 1)
- SPRED2 (sprouty related EVH1 domain containing 2)
- TIPARP (TCDD inducible poly(ADP-ribose) polymerase)
